# BRD-K18726304_-666_HCC515_6.0_h_10.0_um

Organism: Homo sapiens
Source: Harmonizome dataset LINCS L1000 CMAP Signatures of Differentially Expressed Genes for Small Molecules
Set type: small molecule perturbation
Association: gene-small molecule associations by differential expression of gene following small molecule perturbation
Measurement: gene expression by L1000 assay

Increased expression (29):
BAZ1A S100A7 TNFSF10 HDDC2 SPARC GBE1 SLC27A2 HOXB7 SNX11 RCAN1 TFAP2B EPS8 FOS ADM PPP2R3C ATP6V1A 1060P11.3 EMX2 BAG3 APLP2 IRS2 CRIP1 JMJD6 E2F2 PRAME
DUSP6 ALDH1A1 ACSL1 HSPA1A

Decreased expression (58):
ADGRG2, ADIRF, AHNAK2, ANOS1, AQP1, ASS1, AURKB, BEX3, C1orf116, CCL2, CCL4, CCN2, CD24, CDCA4, CHAC1, CHI3L1, CHRDL1, CPE, CSRP1, CYP4B1, DKK3, DOCK4, EIF4A1, FADS2, FCGBP,
FRZB, G0S2, GPM6B, HPGD, ID1, IER3, IGHM, IGKC, IL1B, ITGA6, JCHAIN, LUM, MAGED2, MATN2, MLPH, MMP7, NEAT1, NPIPB3, NR1H2, OLFM4, OLFML2A, PEG10, PLAU, PTN, SDC1,
SEMA3C, SERPINB2, SNX7, SYBU, TAX1BP3, TFPI2, TUBA4A, VAMP1
